Organism: Homo sapiens
Source: Harmonizome dataset Tahoe Therapeutics Tahoe 100M Perturbation Atlas
Set type: drug perturbation
Association: gene-drug perturbation associations by differential expression of gene following drug perturbation
Measurement: gene expression by RNA-seq

Increased expression (100):
- VMP1 (vacuole membrane protein 1)
- SRCIN1 (SRC kinase signaling inhibitor 1)
- NCOA3 (nuclear receptor coactivator 3)
- THSD4 (thrombospondin type 1 domain containing 4)
- CATSPERB (catsper channel auxiliary subunit beta)
- ITCH (itchy E3 ubiquitin protein ligase)
- FBXL20 (F-box and leucine rich repeat protein 20)
- FNDC3A (fibronectin type III domain containing 3A)
- LUC7L3 (LUC7 like 3 pre-mRNA splicing factor)
- SMYD3 (SET and MYND domain containing 3)
- CEMIP (cell migration inducing hyaluronidase 1)
- YAP1 (Yes1 associated transcriptional regulator)
- ASPH (aspartate beta-hydroxylase)
- ADARB1 (adenosine deaminase RNA specific B1)
- INTS6 (integrator complex subunit 6)
- EXT1 (exostosin glycosyltransferase 1)
- FNDC3B (fibronectin type III domain containing 3B)
- DTNA (dystrobrevin alpha)
- PDLIM5 (PDZ and LIM domain 5)
- RAB22A (RAB22A, member RAS oncogene family)
- MCL1 (MCL1 apoptosis regulator, BCL2 family member)
- STRN3 (striatin 3)
- ZSWIM6 (zinc finger SWIM-type containing 6)
- CLTC (clathrin heavy chain)
- ARIH1 (ariadne RBR E3 ubiquitin protein ligase 1)
- PPP6R3 (protein phosphatase 6 regulatory subunit 3)
- ZFAND3 (zinc finger AN1-type containing 3)
- LIMCH1 (LIM and calponin homology domains 1)
- ANKRD36C (ankyrin repeat domain 36C)
- RCOR1 (REST corepressor 1)
- HNRNPC (heterogeneous nuclear ribonucleoprotein C)
- HUWE1 (HECT, UBA and WWE domain containing E3 ubiquitin protein ligase 1)
- RIMS2 (regulating synaptic membrane exocytosis 2)
- ENAH (ENAH actin regulator)
- DIAPH1 (diaphanous related formin 1)
- FAM219A (family with sequence similarity 219 member A)
- UBE2H (ubiquitin conjugating enzyme E2 H)
- HIVEP2 (HIVEP zinc finger 2)
- RABGAP1 (RAB GTPase activating protein 1)
- UBR5 (ubiquitin protein ligase E3 component n-recognin 5)
- ASCC3 (activating signal cointegrator 1 complex subunit 3)
- SERPINA3 (serpin family A member 3)
- CDK12 (cyclin dependent kinase 12)
- GATAD2B (GATA zinc finger domain containing 2B)
- SRPK2 (SRSF protein kinase 2)
- SAMD12 (sterile alpha motif domain containing 12)
- EHMT1 (euchromatic histone lysine methyltransferase 1)
- KMT2C (lysine methyltransferase 2C)
- PTK2 (protein tyrosine kinase 2)
- AHCTF1 (AT-hook containing transcription factor 1)
- SFPQ (splicing factor proline and glutamine rich)
- MYH9 (myosin heavy chain 9)
- TMCC1 (transmembrane and coiled-coil domain family 1)
- NEDD4L (NEDD4 like E3 ubiquitin protein ligase)
- SBF2 (SET binding factor 2)
- VPS13B (vacuolar protein sorting 13 homolog B)
- PIP4K2B (phosphatidylinositol-5-phosphate 4-kinase type 2 beta)
- GRB10 (growth factor receptor bound protein 10)
- LPP (LIM domain containing preferred translocation partner in lipoma)
- POTEF (POTE ankyrin domain family member F)
- SGMS1 (sphingomyelin synthase 1)
- ARHGEF12 (Rho guanine nucleotide exchange factor 12)
- MUC6 (mucin 6, oligomeric mucus/gel-forming (gene/pseudogene))
- SOS2 (SOS Ras/Rho guanine nucleotide exchange factor 2)
- RBM4 (RNA binding motif protein 4)
- ARHGAP26 (Rho GTPase activating protein 26)
- CNOT1 (CCR4-NOT transcription complex subunit 1)
- SMG1 (SMG1 nonsense mediated mRNA decay associated PI3K related kinase)
- RPS6KB1 (ribosomal protein S6 kinase B1)
- GSK3B (glycogen synthase kinase 3 beta)
- STXBP4 (syntaxin binding protein 4)
- EEF1A1 (eukaryotic translation elongation factor 1 alpha 1)
- ADGRG6 (adhesion G protein-coupled receptor G6)
- ANKRD17 (ankyrin repeat domain 17)
- KIAA1217 (KIAA1217)
- NRIP1 (nuclear receptor interacting protein 1)
- ZC3H11A (zinc finger CCCH-type containing 11A)
- BCAS3 (BCAS3 microtubule associated cell migration factor)
- ANKRD11 (ankyrin repeat domain 11)
- SHANK2 (SH3 and multiple ankyrin repeat domains 2)
- KPNA4 (karyopherin subunit alpha 4)
- PATJ (PATJ crumbs cell polarity complex component)
- ATP2B1 (ATPase plasma membrane Ca2+ transporting 1)
- KDM6A (lysine demethylase 6A)
- AGAP1 (ArfGAP with GTPase domain, ankyrin repeat and PH domain 1)
- FAM168A (family with sequence similarity 168 member A)
- ATXN1 (ataxin 1)
- DIP2B (DIP2 acetate--CoA ligase B (putative))
- PARD3 (par-3 family cell polarity regulator)
- USP32 (ubiquitin specific peptidase 32)
- USP9X (ubiquitin specific peptidase 9 X-linked)
- NEBL (nebulette)
- EIF4G1 (eukaryotic translation initiation factor 4 gamma 1)
- TRPS1 (transcriptional repressor GATA binding 1)
- AHR (aryl hydrocarbon receptor)
- DOCK5 (dedicator of cytokinesis 5)
- ERBB2 (erb-b2 receptor tyrosine kinase 2)
- TBC1D8 (TBC1 domain family member 8)
- TOM1L1 (target of myb1 like 1 membrane trafficking protein)
- WNK1 (WNK lysine deficient protein kinase 1)

Decreased expression (100):
RPL23, RPL19, ZMYND8, YWHAB, PTMA, ACTG1, TPT1, HSP90AA1, SLC38A1, CALM1, GAPDH, RPS3, TMSB4X, HSPA5, RPL12, LASP1, BZW1, RPS8, MYL12A, RPS24, IGFBP5, ATP1B1, GRB7, SCD, RPL35A,
B2M, HSP90B1, WSB1, RPL34, MYL12B, CCND1, MLLT6, HSP90AB1, NAMPT, PFDN4, IFI6, RPL37, HLA-B, RPL11, EIF1, KRT19, RPS12, RSL1D1, LDHA, RPL9, KDM3A, RPS6, RPL26, RPS27A, GNAS,
ARL6IP1, CYP1B1, MT2A, ERO1A, RRBP1, FTL, RPLP0, HLA-C, VDAC1, CALM2, NUCKS1, ACSS2, CANX, IER3, RPL7A, TMSB10, CCNI, RPL27A, RPL37A, RPS29, TPM4, PRPF40A, IFIH1, RPLP1, SEPTIN7,
EPCAM, RACK1, RPS13, LMAN1, HMGB1, LMNA, S100A10, SLC25A36, UQCRB, IRF2BP2, PGK1, FDPS, RAD21, TMEM123, SQSTM1, PABPC1, RPL36, DSTN, VIM, RPS25, NAP1L1, DICER1, KDM5B, SET, CSE1L

Set: Folic acid_BT-474
Folic acid perturbation in BT-474 cell line (Tahoe Therapeutics)
